Organism: Mus musculus
Source: Enrichr library RNAseq Automatic GEO Signatures Mouse
Set type: genes differentially expressed between conditions of a GEO RNA-seq study

Up-regulated or higher (250):
2700099C18Rik, 4930512M02Rik, Abcb7, Abi2, AC132444.1, AC132444.6, AC168977.1, AC182748.3, Acer1, Acsm2, Acss3, Agpat5, Akirin2, Amd2, Ankle1, Ankrd33b, Anln, Ap1s2, Arhgap19, Arhgap5, Arl6ip1, Aspm, AW554918, B3gnt2, Basp1,
Baz2b, Bmpr1a, Bora, Brd10, Bub1, Bub3, Ccdc110, Ccdc14, Ccdc18, Ccdc34, Ccdc88a, Ccna2, Ccnb1, Ccng2, Cd3d, Cdc14b, Cdc27, Cdca2, Cdca3, Cdca8, Cdk14, Cdk5rap1, Cdkn2c, Cenpa, Cenpc1,
Cenpe, Cenpf, Cenpl, Cep128, Cep170, Cep290, Cep295, Cep55, Cep85, Cerkl, Cers6, Chd9, Cip2a, Ckap2l, Ckap5, Cks2, Clec16a, Cnbd2, Cnep1r1, Coro2b, Cpne3, Cpsf6, Cyp2r1, D3Ertd751e, Daam1,
Dbf4, Dbi, Dcbld1, Ddias, Dennd1b, Depdc1a, Depdc1b, Diaph2, Diaph3, Dmxl2, Dnah11, Dnah14, Dnaja4, Dtx4, Dusp16, E130308A19Rik, Ebf1, Ect2, Efcab11, Emp2, Eri2, Esco2, Etl4, Fam135a, Fam72a,
Faxc, Fcho2, Fech, Rufy3, G2e3, Gas2l3, Gatm, Gen1, Gfod2, GM10717, GM10718, GM10721, Gm12430, Gm13241, Gm14295, Gm16867, Gm17131, Gm17132, GM17555, Gm20589, Gm21092, Gm21748, GM21860, GM21897, Gm2617,
Gm37988, Gm42718, Gm6565, Gm7609, Gm9923, GM9985, Gmcl1, Gng12, Gpm6a, Gpsm2, Gsdme, Gstcd, Gtf2a1, Gtpbp10, H2-Q6, H2-Q7, Hmces, Hmmr, Hspa12a, Hspa4l, Iqgap3, Kansl1l, Katnbl1, Kcnq5, Kctd9,
Kif11, Kif14, Kif15, Kif18a, Kif18b, Kif20b, Kif23, Kif4, Knl1, Kpna2, Lmo7, Map2, Mcph1, Me3, Memo1, Mid1, Miga1, Mis18bp1, Mki67, Atr, Mpzl3, Mrpl1, Msmo1, Mtfr2, Mybl1,
Myef2, Ndc1, Neil3, Nek2, Nrep, Nuf2, Nusap1, Parpbp, Pbx1, Pcdhga11, Pcdhga12, Pif1, Ppm1e, Prr11, Psrc1, Ptbp2, Qtman, Racgap1, Rasgrf2, Reep4, Reln, Rfx3, Rgs13, Rps6kb1, Rsph1,
Sclt1, Sgms1, Sgo1, Sgo2a, Sgsm1, Shcbp1, Slit2, Smc2, Smc4, Sorbs2, Sos2, Sp140l1, Spag5, Spdl1, Stil, Synpo2, Tcf4, Terf1, Tex30, Tex9, Ticrr, Tigd4, Tirap, Tmem131, Tmem230,
Top2a, Tox, Tox2, Tpx2, Ttk, Tube1, Ube2c, Ube2t, Uevld, Upf3b, Usp33, Vmn2r-ps54, Vmn2r96, Vrk2, Zbtb20, Zc3h7a, Zfp128, Zfp280d, Zfp595, Zfp612, Zfp708, Zfp933, Zfp953, Zfp958, Zhx2

Down-regulated or lower (250):
2510039O18Rik, Abca3, AC125149.1, Acbd4, Acp5, Actr1a, Adgre5, Aff3, Ahnak, Ak2, Akap19, Akna, Akt1, Amigo2, Anxa2, Anxa5, Ap2m1, Apoe, Arhgap27, Arhgap45, Arhgef3, Arid5b, Atg2a, Atp6v0c-ps2, Atp6v1b2,
B4galnt1, B4galt1, Bag6, Bin1, Blk, Bltp3a, Bola2, Brpf3, Cacna1i, Cactin, Camsap1, Carmil2, Ccdc127, Ccnd3, Cd2, Cd28, Cd3e, Cd4, Cd79a, Cd79b, Cdc6, Cdca7, Cep250, Chaf1a, Chd3,
Ckap4, Coro1a, Cox7a2l, Creb3l2, Csnk2a1-ps3, Ctdnep1, Ctdsp2, Ctse, Cul9, Cxcr4, Cytip, Dab2ip, Ddb1, Ddx23, Desi1, Dip2a, Dlg5, Dnmt3a, Dync1h1, E2f1, E2f2, Edem3, Eef2, Emid1, Ephx1,
Ext2, Fcer2a, Fgd3, Flna, Fmnl1, Foxk2, Ftl1, Get3, Gga2, Git1, GM10478, Gm14389, Gm14648, GM15662, Gm17937, Gm4294, Gmfg, Gne, Gpd1l, Gramd1a, Gsdmd, Gsn, Gvin4, H2-D1, Hdac5,
Helz2, Hes7, Hgs, Hvcn1, Icos, Ifit1bl1, Ighe, Ighg1, Ighg2b, Ighv1-55, Ighv1-58, Ighv1-75, Ighv10-1, Igkv10-96, Igkv12-46, Igkv15-103, Igkv3-7, Igkv4-59, Igkv6-25, Igkv8-16, Igkv9-124, Iglc1, Iglon5, Iglv1, Ikzf2,
Il2rb, Il4ra, Kbtbd11, Kmo, Lamc1, Lcp2, Lct, Ldlrad4, Lgals3bp, Lpcat1, Ly6e, Maf1, Mafk, Man2b1, Map2k7, Mast3, Mcm2, Mcm3, Med12l, Mesd, Mettl26, Mov10, Mprip, Mrpl23-ps1, Myh9,
Mylip, Myo1c, Ncaph2, Ncf1, Ncr3-ps, Nob1, Nuak2, Orc1, Os9, Pam16l, Pard6b, Pea15a, Pip4k2b, Plagl1, Plec, Pnpla7, Rpa2, Ppp1r8, Prr5, Ptp4a3, Pvr, Pycard, Rac2, Rasgrp2, Rbm38,
Rdx, Rgs14, Riox2, Rmnd5a, Rnase6, Rnf114, Rnf187, Rnpepl1, Rpl10-ps3, Rpl18, Rpl29, Rps15, Rpsa, Rrbp1, S100a11, Sdc4, Septin9, Serinc5, Serpinb6b, Sgf29, Shisa5, Sirt7, Slc15a4, Slc28a2, Slc28a2b,
Slc38a7, Slc43a2, Spock2, Srpk3, Sspn, Stac2, Surf4, Susd2, Tab1, Tcf25, Tcf7, Tenm1, Tent5c, Tespa1, Tgfb1, Thoc5, Tle3, Tmc8, Tmem50a, Tnfrsf14, Tnfrsf1b, Tnfrsf21, Tom1, Tram2, Trim27,
Trp53i11, Tspan32, Tspoap1, Ttn, Ttyh3, Tufm, Twf2, Uba52, Ubtf, Uhrf1, Ung, Vat1, Vegfb, Wdr81, Wdtc1, Wfs1, Wipf3, Wipi2, Xlr3b, Ypel3, Zer1, Zfp608, Zfp831, Zkscan16, Znhit1

Set: Hvem Btla Help Delivered GSE130095 1
Study: GSE130095
